Organism: Homo sapiens
Source: Enrichr library LINCS L1000 Chem Pert
Set type: genes differentially expressed after treatment with a drug or compound
Resource: https://clue.io/

Up-regulated or higher (63):
- AK2 (adenylate kinase 2)
- AKR1C3 (aldo-keto reductase family 1 member C3)
- APOE (apolipoprotein E)
- ART1 (ADP-ribosyltransferase 1)
- ASGR1 (asialoglycoprotein receptor 1)
- ATG9A (autophagy related 9A)
- ATP2B3 (ATPase plasma membrane Ca2+ transporting 3)
- ATP6V1E1 (ATPase H+ transporting V1 subunit E1)
- ATRN (attractin)
- BIN3-IT1 (BIN3 intronic transcript 1)
- BNIP3 (BCL2 interacting protein 3)
- BNIP3L (BCL2 interacting protein 3 like)
- BTBD7 (BTB domain containing 7)
- BTF3P11 (basic transcription factor 3 pseudogene 11)
- CARD8 (caspase recruitment domain family member 8)
- CASC3 (CASC3 exon junction complex subunit)
- CASP1 (caspase 1)
- CCN2 (cellular communication network factor 2)
- CD80 (CD80 molecule)
- CD84 (CD84 molecule)
- CDK4 (cyclin dependent kinase 4)
- CEP83 (centrosomal protein 83)
- CHORDC1 (cysteine and histidine rich domain containing 1)
- COPB2 (coat protein complex I subunit beta 2)
- DCAF11 (DDB1 and CUL4 associated factor 11)
- DDB2 (damage specific DNA binding protein 2)
- DDIT4 (DNA damage inducible transcript 4)
- DDX49 (DEAD-box helicase 49)
- DSCR4 (Down syndrome critical region 4)
- ENTPD4 (ectonucleoside triphosphate diphosphohydrolase 4)
- EPRS1 (glutamyl-prolyl-tRNA synthetase 1)
- FBXO38 (F-box protein 38)
- FYN (FYN proto-oncogene, Src family tyrosine kinase)
- FZD9 (frizzled class receptor 9)
- GABRQ (gamma-aminobutyric acid type A receptor subunit theta)
- GDF10 (growth differentiation factor 10)
- GRB10 (growth factor receptor bound protein 10)
- GUCY1B1 (guanylate cyclase 1 soluble subunit beta 1)
- H3C11 (H3 clustered histone 11)
- HADHA (hydroxyacyl-CoA dehydrogenase trifunctional multienzyme complex subunit alpha)
- IGFBP1 (insulin like growth factor binding protein 1)
- JPT2 (Jupiter microtubule associated homolog 2)
- KIF18B (kinesin family member 18B)
- NPM1 (nucleophosmin 1)
- NR1H2 (nuclear receptor subfamily 1 group H member 2)
- NT5C (5', 3'-nucleotidase, cytosolic)
- OAT (ornithine aminotransferase)
- P4HTM (prolyl 4-hydroxylase, transmembrane)
- PSMB10 (proteasome 20S subunit beta 10)
- RASA3 (RAS p21 protein activator 3)
- RFC5 (replication factor C subunit 5)
- RFX5 (regulatory factor X5)
- RHOV (ras homolog family member V)
- RNH1 (ribonuclease/angiogenin inhibitor 1)
- SND1-IT1 (SND1 intronic transcript 1)
- STAT3 (signal transducer and activator of transcription 3)
- STXBP1 (syntaxin binding protein 1)
- SYK (spleen associated tyrosine kinase)
- TAOK1 (TAO kinase 1)
- TUBB6 (tubulin beta 6 class V)
- UBE2C (ubiquitin conjugating enzyme E2 C)
- XBP1 (X-box binding protein 1)
- ZNF83 (zinc finger protein 83)

Down-regulated or lower (115):
- ABCC8 (ATP binding cassette subfamily C member 8)
- ABHD6 (abhydrolase domain containing 6, acylglycerol lipase)
- ACAA2 (acetyl-CoA acyltransferase 2)
- ACTL8 (actin like 8)
- ADAM17 (ADAM metallopeptidase domain 17)
- ADAM28 (ADAM metallopeptidase domain 28)
- ADM (adrenomedullin)
- AKR7A3 (aldo-keto reductase family 7 member A3)
- APMAP (adipocyte plasma membrane associated protein)
- ARID4B (AT-rich interaction domain 4B)
- ASIC2 (acid sensing ion channel subunit 2)
- ASPN (asporin)
- ATP5MJ (ATP synthase membrane subunit j)
- ATP6V0C (ATPase H+ transporting V0 subunit c)
- ATP8A1 (ATPase phospholipid transporting 8A1)
- AURKB (aurora kinase B)
- BAHCC1 (BAH domain and coiled-coil containing 1)
- BCKDHB (branched chain keto acid dehydrogenase E1 subunit beta)
- BTN3A3 (butyrophilin subfamily 3 member A3)
- C2CD2 (C2 calcium dependent domain containing 2)
- CALB2 (calbindin 2)
- CAMK2B (calcium/calmodulin dependent protein kinase II beta)
- CCL5 (C-C motif chemokine ligand 5)
- CCND2 (cyclin D2)
- CDC14B (cell division cycle 14B)
- CDC42EP4 (CDC42 effector protein 4)
- CDHR1 (cadherin related family member 1)
- CENPE (centromere protein E)
- CENPN (centromere protein N)
- CEP85 (centrosomal protein 85)
- CES3 (carboxylesterase 3)
- CHD8 (chromodomain helicase DNA binding protein 8)
- CLCNKB (chloride voltage-gated channel Kb)
- CLOCK (clock circadian regulator)
- CNOT3 (CCR4-NOT transcription complex subunit 3)
- CNOT8 (CCR4-NOT transcription complex subunit 8)
- COCH (cochlin)
- CPPED1 (calcineurin like phosphoesterase domain containing 1)
- CTRB2 (chymotrypsinogen B2)
- DAXX (death domain associated protein)
- DBH (dopamine beta-hydroxylase)
- DEGS1 (delta 4-desaturase, sphingolipid 1)
- DIMT1 (DIM1 rRNA methyltransferase and ribosome maturation factor)
- DPF2 (double PHD fingers 2)
- DTNA (dystrobrevin alpha)
- DVL1 (dishevelled segment polarity protein 1)
- EGOT (eosinophil granule ontogeny transcript)
- EHMT1 (euchromatic histone lysine methyltransferase 1)
- EIF2B3 (eukaryotic translation initiation factor 2B subunit gamma)
- EPHA3 (EPH receptor A3)
- ERLIN1 (ER lipid raft associated 1)
- ETF1 (eukaryotic translation termination factor 1)
- FAM234B (family with sequence similarity 234 member B)
- FGFR2 (fibroblast growth factor receptor 2)
- FUBP1 (far upstream element binding protein 1)
- GFI1B (growth factor independent 1B transcriptional repressor)
- GPATCH3 (G-patch domain containing 3)
- GPRASP3 (G protein-coupled receptor associated sorting protein family member 3)
- HAVCR1 (hepatitis A virus cellular receptor 1)
- HINT1 (histidine triad nucleotide binding protein 1)
- HLA-DRA (major histocompatibility complex, class II, DR alpha)
- IFI44L (interferon induced protein 44 like)
- IGF1R (insulin like growth factor 1 receptor)
- IGLL1 (immunoglobulin lambda like polypeptide 1)
- IL27RA (interleukin 27 receptor subunit alpha)
- ITGA2B (integrin subunit alpha 2b)
- ITGB1BP2 (integrin subunit beta 1 binding protein 2)
- ITGB5 (integrin subunit beta 5)
- KAT7 (lysine acetyltransferase 7)
- KCNQ2 (potassium voltage-gated channel subfamily Q member 2)
- KIAA0894
- LOX (lysyl oxidase)
- MELK (maternal embryonic leucine zipper kinase)
- MIS18A (MIS18 kinetochore protein A)
- MRPL15 (mitochondrial ribosomal protein L15)
- NPEPL1 (aminopeptidase like 1)
- NQO2 (N-ribosyldihydronicotinamide:quinone dehydrogenase 2)
- NUP62 (nucleoporin 62)
- PLEKHH3 (pleckstrin homology, MyTH4 and FERM domain containing H3)
- PLXNA1 (plexin A1)
- PODXL (podocalyxin like)
- PPID (peptidylprolyl isomerase D)
- PPP1R14B (protein phosphatase 1 regulatory inhibitor subunit 14B)
- PRR5 (proline rich 5)
- PRUNE1 (prune exopolyphosphatase 1)
- PTBP2 (polypyrimidine tract binding protein 2)
- PTPN21 (protein tyrosine phosphatase non-receptor type 21)
- QTMAN (queuosine-tRNA mannosyltransferase)
- REEP4 (receptor accessory protein 4)
- RFPL2 (ret finger protein like 2)
- RFX1 (regulatory factor X1)
- RIMS2 (regulating synaptic membrane exocytosis 2)
- RNASEH2A (ribonuclease H2 subunit A)
- RPL18 (ribosomal protein L18)
- SERPINB13 (serpin family B member 13)
- SIKE1 (suppressor of IKBKE 1)
- SLC22A1 (solute carrier family 22 member 1)
- SLC30A10 (solute carrier family 30 member 10)
- SLC38A6 (solute carrier family 38 member 6)
- SMYD3 (SET and MYND domain containing 3)
- SNHG20 (small nucleolar RNA host gene 20)
- SOD2 (superoxide dismutase 2)
- SPINK2 (serine peptidase inhibitor Kazal type 2)
- SRPK3 (SRSF protein kinase 3)
- SSTR3 (somatostatin receptor 3)
- STAT5B (signal transducer and activator of transcription 5B)
- STK38 (serine/threonine kinase 38)
- TMCO1 (transmembrane and coiled-coil domains 1)
- TMEM230 (transmembrane protein 230)
- TMEM62 (transmembrane protein 62)
- VIPAS39 (VPS33B interacting protein, apical-basolateral polarity regulator, spe-39 homolog)
- XK (X-linked Kx blood group antigen, Kell and VPS13A binding protein)
- YKT6 (YKT6 vesicular SNARE protein)
- ZC2HC1C (zinc finger C2HC-type containing 1C)
- ZNF10 (zinc finger protein 10)

Set: CPC015 A549 6H-amsacrine-10.0
